# IRF1 OE HUMAN GSE26817 CREEDSID GENE 2502 UP

Organism: Homo sapiens
Source: ChEA3 benchmark signatures
Content: genes that go up after a single transcription factor is knocked out, knocked down or overexpressed (GEO study)

Genes (383):
SP110, IFITM2, TAP1, VAMP5, PRDM8, ADGRG7, ELF3, RNY5, DENND2D, C2, GBP1, GBP4, SLC37A1, DSE, C2CD4A, DDX60L, OASL, ROBO3, SNAR-A1, PLAAT4, H2AC18, TRANK1, CDH17, RCN1, FRMD3,
CXCL5, HEY2, WWC1, LIPT1, MYB, EPSTI1, FAM43A, OAS1, SCLY, WARS1, LYN, ADAR, MYH4, REC8, ABHD16A, NFIX, LPAR6, ERAP2, MUC13, HERC5, OGFR, IL22RA1, H2BC12, HLA-B, ENPEP,
C2CD2, RNF31, CALHM6, IRAG2, MAP3K8, ETV6, PLAC8, CTSS, CASP1, CD74, TRIM22, XRN1, NUAK2, IL15, CX3CL1, TRIM14, IRF1, CASP4, HLA-C, KRT23, CRYBG1, TNFRSF11B, HELZ2, SERPINA7, HLA-DOB,
LUM, VNN2, BTN3A3, TDRD7, VNN3P, GALNT4, LAMP3, IRF9, NFKBIZ, EHD4, UNC93B1, CFH, GBP2, IFI30, TLR3, DENND5A, TCIRG1, ITGA2, IL12A, PLEKHA4, XAF1, IFIT1, CD38, H4C8, APOBEC3G,
ITPRIP, HERC6, PSME2, TCN1, SCARB2, SAA2, IKBKE, IL17RA, CARD16, SQOR, CFI, LYZ, RIGI, UBD, LITAF, GPX2, HLA-E, PSME1, H2BC11, TAP2, CCL5, ACY3, AVPI1, PARP3, S100P,
TRIM21, FEM1C, RBCK1, FES, PLEKHF1, MGRN1, PSMA5, NCOA7, BTN3A2, PARP9, H2AC19, TMEM140, EGF, TNFAIP2, CHRNA1, DNPEP, DPYD, H2AC8, ISG20, SH2B3, CXCL11, JAK2, NSMCE4A, PARP12, APOBEC3F,
H2BC8, PHF11, TDO2, PIM2, ENO3, TAPBP, PSMA6, BLVRA, CD47, LAP3, H2AC6, UBA7, H3C7, LRIG3, GJA1, SLC37A4, TRIM25, HEXD, CP, LGALS1, GNB4, NOD1, SPARCL1, TENT5A, CYP2J2,
ADM, TAPBPL, ISG15, F2, USP18, OAS2, IFIH1, SLC6A14, OPTN, STAP2, UCA1, MYD88, TXNIP, TRIM56, ZC3HAV1, NBN, H2BC5, MT1A, ACSL5, TP53INP1, CALCOCO2, LGALS3BP, ANXA2R, CMPK2, ZC3H12A,
IFI44, SAMD9, DDX60, OLFML3, C4BPA, IFIT5, STAT6, JADE2, IL18R1, ZNFX1, SLCO2A1, BATF3, GJD3, GCH1, SHISA5, APOL3, GLIPR1, LY6G5C, STAT2, H2AJ, NPY, SLC25A28, RIPK2, MOK, GUK1,
ZNF296, ZBTB20, TBC1D9, RTP4, PLEKHS1, H1-2, RAB31, CFB, MICB, CCDC150, MPPE1, LCN2, PLA1A, IFITM3, SP140, SCARNA27, UBR2, HEG1, CYP2C18, GSDMD, PMAIP1, NFE2L3, MT1M, SAMD9L, SP100,
ITPR3, TNFAIP3, NT5C3A, H2AC25, APOL6, TNFSF10, PARP10, SLC38A11, GALC, SLC15A3, TGFBR3, ANXA1, PIK3AP1, PLAAT3, GRM8, KAZALD1, CXCL2, MOV10, IFIT2, TMX3, DTX3L, HS3ST1, PLAAT2, RSAD2, EIF2AK2,
C1R, SLC25A22, PSMB10, PRRG4, B2M, IDO1, CXCL8, IGSF3, PIGR, MLKL, PSMB9, NMI, GLDN, MARVELD3, SLC4A11, GLRX, CLIC5, IFIT3, MCUB, NAV3, CYP4V2, NUB1, TRAFD1, CTSO, CGA,
MT1G, LYSMD2, GBP3, TRIM31, PI3, BST2, IFI44L, TRIM38, DRAM1, H2BC6, MDK, SSPN, CEACAM1, HLA-H, FAM111A, MAGT1, HOXD1, CDC25B, CXCL6, GLIPR2, MAL2, H3C3, PZP, HLA-F, IFI27,
SAA1, IFI6, PTPRR, TAAR3P, TGM2, H2AC20, SLC12A2, CTRL, OAS3, IFI35, PLSCR1, GBP1P1, TNFRSF14, APOL2, H2AC21, CSF1, MX1, FFAR2, STAT1, N4BP2L1, ICAM2, GSDMB, HABP2, NKX3-1, DNASE2,
GCNT3, KYNU, BIRC3, USF1, FLT3LG, RNF213, CXCL10, TRIM44, MFSD12, ACE2, HLA-G, STAT5A, ENPP2, BATF2, EBI3, CXCL1, HLA-A, ACP2, PSMB8, IFITM1, CD40, RPPH1, PARP14, IRF3, OLR1,
BTN3A1, CLEC2B, TMEM62, GBP5, H3C10, UBE2L6, MT2A, TRAPPC4
